Organism: Homo sapiens
Source: Harmonizome dataset Tahoe Therapeutics Tahoe 100M Perturbation Atlas
Set type: drug perturbation
Association: gene-drug perturbation associations by differential expression of gene following drug perturbation
Measurement: gene expression by RNA-seq

Increased expression (100):
- PDE10A (phosphodiesterase 10A)
- PTMA (prothymosin alpha)
- TOP2A (DNA topoisomerase II alpha)
- ENO1 (enolase 1)
- PEG10 (paternally expressed 10)
- HSP90AB1 (heat shock protein 90 alpha family class B member 1)
- CENPF (centromere protein F)
- SMOC1 (SPARC related modular calcium binding 1)
- PCSK1 (proprotein convertase subtilisin/kexin type 1)
- PRKDC (protein kinase, DNA-activated, catalytic subunit)
- VGF (VGF nerve growth factor inducible)
- ELL2 (elongation factor for RNA polymerase II 2)
- SASH1 (SAM and SH3 domain containing 1)
- CALCA (calcitonin related polypeptide alpha)
- SLC7A2 (solute carrier family 7 member 2)
- SINHCAF (SIN3-HDAC complex associated factor)
- HNRNPU (heterogeneous nuclear ribonucleoprotein U)
- TMSB4X (thymosin beta 4 X-linked)
- NIPSNAP2 (nipsnap homolog 2)
- RAD21 (RAD21 cohesin complex component)
- ZNF292 (zinc finger protein 292)
- HSPA5 (heat shock protein family A (Hsp70) member 5)
- HSP90AA1 (heat shock protein 90 alpha family class A member 1)
- TENT5A (terminal nucleotidyltransferase 5A)
- PGK1 (phosphoglycerate kinase 1)
- HMGB3 (high mobility group box 3)
- HNRNPA2B1 (heterogeneous nuclear ribonucleoprotein A2/B1)
- CPE (carboxypeptidase E)
- MATR3 (matrin 3)
- MKI67 (marker of proliferation Ki-67)
- CHGB (chromogranin B)
- MAP1B (microtubule associated protein 1B)
- EEF2 (eukaryotic translation elongation factor 2)
- HSPD1 (heat shock protein family D (Hsp60) member 1)
- SPTBN1 (spectrin beta, non-erythrocytic 1)
- NAMPT (nicotinamide phosphoribosyltransferase)
- H1-0 (H1.0 linker histone)
- PJA2 (praja ring finger ubiquitin ligase 2)
- SMC1A (structural maintenance of chromosomes 1A)
- INHBA (inhibin subunit beta A)
- ATP8B1 (ATPase phospholipid transporting 8B1)
- IRS2 (insulin receptor substrate 2)
- XPO1 (exportin 1)
- TENM1 (teneurin transmembrane protein 1)
- MT2A (metallothionein 2A)
- CKAP5 (cytoskeleton associated protein 5)
- MYH9 (myosin heavy chain 9)
- NCOR1 (nuclear receptor corepressor 1)
- PABPC1 (poly(A) binding protein cytoplasmic 1)
- HNRNPR (heterogeneous nuclear ribonucleoprotein R)
- ARL6IP1 (ARL6 interacting reticulophagy regulator 1)
- LDHA (lactate dehydrogenase A)
- CTNNA1 (catenin alpha 1)
- RPS3 (ribosomal protein S3)
- KTN1 (kinectin 1)
- YWHAZ (tyrosine 3-monooxygenase/tryptophan 5-monooxygenase activation protein zeta)
- SCG3 (secretogranin III)
- RTN4 (reticulon 4)
- FAT1 (FAT atypical cadherin 1)
- EIF4A1 (eukaryotic translation initiation factor 4A1)
- RIT2 (Ras like without CAAX 2)
- DPYSL3 (dihydropyrimidinase like 3)
- MIS18BP1 (MIS18 binding protein 1)
- PCM1 (pericentriolar material 1)
- TPM3 (tropomyosin 3)
- REV3L (REV3 like, DNA directed polymerase zeta catalytic subunit)
- TNKS (tankyrase)
- SF3B2 (splicing factor 3b subunit 2)
- SET (SET nuclear proto-oncogene)
- DNAJC5 (DnaJ heat shock protein family (Hsp40) member C5)
- PCCA (propionyl-CoA carboxylase subunit alpha)
- KDM3A (lysine demethylase 3A)
- FOXC1 (forkhead box C1)
- LIFR (LIF receptor subunit alpha)
- MTMR7 (myotubularin related protein 7)
- MARCHF6 (membrane associated ring-CH-type finger 6)
- SYNE2 (spectrin repeat containing nuclear envelope protein 2)
- SSBP2 (single stranded DNA binding protein 2)
- KIF5B (kinesin family member 5B)
- PPME1 (protein phosphatase methylesterase 1)
- STC1 (stanniocalcin 1)
- NT5C3A (5'-nucleotidase, cytosolic IIIA)
- CALM2 (calmodulin 2)
- YBX1 (Y-box binding protein 1)
- SCG2 (secretogranin II)
- MXI1 (MAX interactor 1, dimerization protein)
- MACF1 (microtubule actin crosslinking factor 1)
- PLOD2 (procollagen-lysine,2-oxoglutarate 5-dioxygenase 2)
- G2E3 (G2/M-phase specific E3 ubiquitin protein ligase)
- BHLHE40 (basic helix-loop-helix family member e40)
- TPX2 (TPX2 microtubule nucleation factor)
- UBR5 (ubiquitin protein ligase E3 component n-recognin 5)
- GPCPD1 (glycerophosphocholine phosphodiesterase 1)
- DSTN (destrin, actin depolymerizing factor)
- ADAR (adenosine deaminase RNA specific)
- FTH1 (ferritin heavy chain 1)
- PAICS (phosphoribosylaminoimidazole carboxylase and phosphoribosylaminoimidazolesuccinocarboxamide synthase)
- NSD3 (nuclear receptor binding SET domain protein 3)
- CHD1 (chromodomain helicase DNA binding protein 1)
- AOPEP (aminopeptidase O (putative))

Decreased expression (100):
- GPC6 (glypican 6)
- NRG1 (neuregulin 1)
- GBE1 (1,4-alpha-glucan branching enzyme 1)
- MCL1 (MCL1 apoptosis regulator, BCL2 family member)
- MCTP1 (multiple C2 and transmembrane domain containing 1)
- ADARB2 (adenosine deaminase RNA specific B2 (inactive))
- RORA (RAR related orphan receptor A)
- NALF1 (NALCN channel auxiliary factor 1)
- ESRRG (estrogen related receptor gamma)
- CAMK1D (calcium/calmodulin dependent protein kinase ID)
- SNTG1 (syntrophin gamma 1)
- NDRG1 (N-myc downstream regulated 1)
- GMDS (GDP-mannose 4,6-dehydratase)
- ASPH (aspartate beta-hydroxylase)
- ZSWIM6 (zinc finger SWIM-type containing 6)
- NKAIN2 (sodium/potassium transporting ATPase interacting 2)
- TSHZ2 (teashirt zinc finger homeobox 2)
- PTCHD4 (patched domain containing 4)
- SETX (senataxin)
- SMYD3 (SET and MYND domain containing 3)
- EFNA5 (ephrin A5)
- DTNA (dystrobrevin alpha)
- KIF26B (kinesin family member 26B)
- ERRFI1 (ERBB receptor feedback inhibitor 1)
- EXT1 (exostosin glycosyltransferase 1)
- GOLGB1 (golgin B1)
- KCNB2 (potassium voltage-gated channel subfamily B member 2)
- EPHA6 (EPH receptor A6)
- ACTG1 (actin gamma 1)
- HIVEP2 (HIVEP zinc finger 2)
- ZBTB20 (zinc finger and BTB domain containing 20)
- KLHL29 (kelch like family member 29)
- EGR1 (early growth response 1)
- NCKAP5 (NCK associated protein 5)
- DOCK5 (dedicator of cytokinesis 5)
- SCFD1 (sec1 family domain containing 1)
- FNDC3B (fibronectin type III domain containing 3B)
- CACNA2D1 (calcium voltage-gated channel auxiliary subunit alpha2delta 1)
- SDK1 (sidekick cell adhesion molecule 1)
- TBC1D22A (TBC1 domain family member 22A)
- GPC5 (glypican 5)
- HOMER1 (homer scaffold protein 1)
- ZFHX3 (zinc finger homeobox 3)
- CNTNAP2 (contactin associated protein 2)
- MYT1L (myelin transcription factor 1 like)
- NELL1 (neural EGFL like 1)
- IGF2 (insulin like growth factor 2)
- KCNMB3 (potassium calcium-activated channel subfamily M regulatory beta subunit 3)
- SLC38A2 (solute carrier family 38 member 2)
- LSAMP (limbic system associated membrane protein)
- SCFD2 (sec1 family domain containing 2)
- INTS6 (integrator complex subunit 6)
- GRB10 (growth factor receptor bound protein 10)
- HSPH1 (heat shock protein family H (Hsp110) member 1)
- TAS2R14 (taste 2 receptor member 14)
- STXBP5 (syntaxin binding protein 5)
- MDGA2 (MAM domain containing glycosylphosphatidylinositol anchor 2)
- TOP1 (DNA topoisomerase I)
- IMMP2L (inner mitochondrial membrane peptidase subunit 2)
- CDK13 (cyclin dependent kinase 13)
- LINGO2 (leucine rich repeat and Ig domain containing 2)
- RABGEF1 (RAB guanine nucleotide exchange factor 1)
- ANKRD36C (ankyrin repeat domain 36C)
- DCBLD2 (discoidin, CUB and LCCL domain containing 2)
- ASIC2 (acid sensing ion channel subunit 2)
- IQSEC1 (IQ motif and Sec7 domain ArfGEF 1)
- PITPNC1 (phosphatidylinositol transfer protein cytoplasmic 1)
- FHIT (fragile histidine triad diadenosine triphosphatase)
- SP100 (SP100 nuclear body protein)
- MAP2K1 (mitogen-activated protein kinase kinase 1)
- CACNA1D (calcium voltage-gated channel subunit alpha1 D)
- CACNA1A (calcium voltage-gated channel subunit alpha1 A)
- DENND1A (DENN domain containing 1A)
- EYA2 (EYA transcriptional coactivator and phosphatase 2)
- ZNF804A (zinc finger protein 804A)
- BCL2 (BCL2 apoptosis regulator)
- ARIH1 (ariadne RBR E3 ubiquitin protein ligase 1)
- UGGT2 (UDP-glucose glycoprotein glucosyltransferase 2)
- HNRNPC (heterogeneous nuclear ribonucleoprotein C)
- ZSWIM5 (zinc finger SWIM-type containing 5)
- ADGRL3 (adhesion G protein-coupled receptor L3)
- FRY (FRY microtubule binding protein)
- EGFR (epidermal growth factor receptor)
- CNOT1 (CCR4-NOT transcription complex subunit 1)
- SEC31A (SEC31 homolog A, COPII component)
- VCL (vinculin)
- NCOR2 (nuclear receptor corepressor 2)
- FN1 (fibronectin 1)
- AGO3 (argonaute RISC catalytic component 3)
- PHLDA1 (pleckstrin homology like domain family A member 1)
- ZDHHC14 (zDHHC palmitoyltransferase 14)
- RNF213 (ring finger protein 213)
- PELI2 (pellino E3 ubiquitin protein ligase family member 2)
- ONECUT2 (one cut homeobox 2)
- SLC4A7 (solute carrier family 4 member 7)
- ZC3HAV1 (zinc finger CCCH-type containing, antiviral 1)
- P4HB (prolyl 4-hydroxylase subunit beta)
- TFPI (tissue factor pathway inhibitor)
- LRFN2 (leucine rich repeat and fibronectin type III domain containing 2)
- GOLGA3 (golgin A3)

Gene set: Osimertinib (mesylate)_SHP-77
Osimertinib (mesylate) perturbation in SHP-77 cell line (Tahoe Therapeutics)
